EIF2S1
Homo sapiens, Enrichr library LINCS L1000 CRISPR KO Consensus Sigs

Set type: genes differentially expressed after knockdown, knockout, mutation or overexpression of the named gene
Resource: https://maayanlab.cloud/sigcom-lincs/#/Download

Up-regulated or higher (233):
SLC1A5, ADGRA2, NTS, ASNS, SOCS2, METRN, PCGF2, ATMIN, ADCY1, ANO1, COL3A1, SLC25A37, PDGFD, SEC63, ABCG1, GMDS, NFE2L1, RAD23A, SLC3A1, EIF2S2, STEAP1, PSPH, TSC22D3, PSIP1, TSKU,
RNF187, CNPY3, ANKRD11, TTC3, RAB6A, C2CD5, NNMT, RIOX2, VEGFA, EGFR, TMEM268, SLC1A4, XBP1, CDC42BPA, TBC1D16, KCNG1, CYP2A6, RSL24D1, LONP1, DDHD2, CLIC4, S100A2, HMBS, ERP29, TFF3,
PYROXD1, EXOSC8, RPS6KA2, CCNB1IP1, ASS1, CPS1, ANKS1A, GFPT1, STK39, HYOU1, PTER, PHKA2, HAX1, ATF4, VEZF1, MYO1D, NUPR1, EIF1, ECI1, PTCH1, DDX21, TMEM47, RCAN1, DENND2D, DDIT4,
CCNI, DNAJC10, LMO4, BCHE, JCHAIN, PYCR1, ATP2B1, TXNRD1, FBXO11, RAD23B, LRIG1, EPHB2, ALG13, GOT1, RASA1, TP53, PCSK1, TXNIP, TUBGCP3, LYZ, LGR5, SCG5, SRPRA, PFKL, HDAC6,
SLC35E2B, AGR2, SPRY1, RXYLT1, JAG1, TRAF5, SNCA, TOM1L1, TIMM17B, EHBP1, RPS4Y1, DDAH1, DDX10, SYBU, AKTIP, PRDX2, POU2AF1, NPIPA1, AP2B1, DCLK1, UAP1, TBC1D9B, SIAH2, SLC25A6, ATXN7L3B,
CHAC1, ZBTB18, NGRN, PDGFA, RBBP8, PCK2, N4BP2L2, HAL, PYGB, KLHL23, DCXR, GNAQ, C5, STT3A, SLC7A5, HERPUD1, PHGDH, SLC38A1, GANAB, DIAPH2, GTPBP2, FEZ1, TCN1, CTH, EHF,
MTHFD2, HNRNPA3, F13A1, IFRD1, RNF41, SEPHS1, PRNP, PSAT1, INHBE, SH3YL1, BANK1, NFIL3, ARHGEF2, SMOX, SLC3A2, BHMT, MID1IP1, MOCOS, AUTS2, SLC31A1, PDE10A, ENOPH1, THY1, SLC7A11, CBS,
DCAF11, RHOT1, LYPLA1, CSTA, CIRBP, ZCCHC8, SEC16A, RCN1, OLFM4, FRY, HADH, HMGB1, CASP1, SPG11, BCAT1, CEBPG, SLC37A4, SLC7A1, S100P, SHMT2, GRIA2, TMEM267, TBC1D5, CSNK1A1, CCPG1,
ITGA6, SEL1L3, STC2, NCK2, BGN, MUC5AC, TBL1X, PRUNE2, EIF4EBP1, AMZ2, CYP4F3, LARP6, KYAT3, SLCO1B3, ELN, XPOT, PMS1, ANXA3, NOTCH3, TCEA1, ALDH2, GRB10, NMRK1, TRIB3, HSPA13,
NBPF10, COPS7A, CTPS1, DDIT3, THAP12, RGS5, CFD, SLC43A1

Down-regulated or lower (242):
RFTN1, CTSA, PLK2, TENT5A, MOXD1, FNDC3B, IFI6, FN1, PLK1, CAV1, HPGD, EIF5A, GGT1, CGA, LGALS3BP, TMEM158, MT1X, MLLT3, PTHLH, AMDHD2, DNAJB2, CYB5R1, TPD52L1, GBP2, PI3,
SDC4, LUM, C3, ANGPTL4, CITED2, HSPA2, CCNE2, ADM, TMEM97, CYBA, EGR1, KANK1, ATP6V0E1, PDLIM4, RRM2, CLU, GLUL, NSDHL, MICA, ATAD2, SP100, BAMBI, ATP6V1E1, HSD17B6, IER5,
MICB, HSPB1, CRYAB, DUSP5, TNFSF10, CALR, PRSS23, TRANK1, SGK1, CSF2RB, CCN2, CLTB, SPINK2, PPIF, HMGCS1, GLRX, SLC5A6, HACD3, LPIN1, MVP, IFIT3, RRAGD, CX3CR1, KLK11, PARP12,
B2M, FABP4, ERG28, RBPMS, VAMP5, UBR7, MALL, BST2, AK1, IFIT1, AHSA1, CXCL11, LYPD1, CXCL10, BMP2, ID3, EFNA1, CYP1B1, RAB29, DNAJA1, ST3GAL5, SP110, GRN, SLC26A3, ARHGEF3,
WWTR1, CCND3, TIPARP, POLE2, ECM1, KRT19, LIMS1, SAMD9, RRAD, NPC2, GPX3, DNAJB1, EMP1, IL32, HSPH1, IRS1, TUBA4A, EBP, SMAD3, TRIP6, SQLE, CCN1, SPOCK1, PTGER4, SEMA3C,
EMP2, TM4SF1, PCLAF, NDP, TMEM14A, DBI, PNP, CADM1, IFI27, MMP7, QPRT, EMP3, NDUFB3, RSAD2, CSRP2, VAMP8, RHOB, PLIN2, IDI1, BEX4, GJA1, S100A8, HERC6, GABRE, PFKFB3,
MREG, IFI44, TGM2, ABLIM1, PEG10, GLA, HSPB8, PPL, EEF1A2, TUBB2A, PPBP, ARID5B, FABP5, CEACAM7, BTG2, BAG3, CLEC2B, BHLHE41, SOX4, UBAP2, CLIC3, RGS2, EFHD1, HPGDS, ATOX1,
CLIC5, IFIH1, RBMS1, CAST, CXCL8, CHI3L1, NRCAM, FGF13, ABCA8, MAFB, TFPI2, CLCA4, TP53I3, QPCT, ZFP36L2, INSIG1, CTSV, NRIP3, ISG15, GSTM3, MAOB, KLHL24, DPP4, HOPX, TFRC,
CRABP2, PAPSS2, LBH, HSPA1A, TGFB1, HSPA6, IKBKE, CKB, MYOF, CKS2, ANXA2, NEU1, NFKBIA, ADGRE5, TUBA1A, UBE2L6, GPRC5A, CDKN1A, S100A10, PLEKHM1, OSR2, RND3, CRABP1, ID2, HSPE1,
LXN, SC5D, TIMP2, CEACAM1, CA12, PLAC8, MSMO1, CRYBG1, GEM, MDK, SPR, DLC1, DHCR24, GPNMB, TNFAIP3, APOL2, TBX3
